Gene list: NR1H2 knockdown 96h HA1E
Species: Homo sapiens
Database: Enrichr library L1000 Kinase and GPCR Perturbations
Set type: genes differentially expressed after knockdown, knockout, mutation or overexpression of the named gene
Resource: https://clue.io/

Up-regulated or higher (300):
S1PR2, SSRP1, SLC2A6, ZNF277, MC2R, AGER, TTC12, FH, LIMK2, RPS15, IL17B, CDH22, SIRT5, KCNC2, INTS3, GRIK1, RSBN1, TBC1D8, ZCWPW1, EFCAB6, KATNIP, ZBTB7B, ZNF576, RIMS2, AICDA,
ZNF335, TEX13B, SMARCAL1, CAMK2B, CDKL3, KCNK13, DCAF4, XRCC1, GIPR, KIF24, AVPR2, CNPY4, POLH, MED12, IFT38, SLC12A4, LCP1, RBM12B, LOC646934, DALRD3, RPP38, NDUFAF4, RBM17, DNAH2, MRPL22,
CYB5B, KSR1, DENND6B, XPNPEP3, RBP3, PTAFR, TEKT2, ZIC4, FBXW10B, ANGEL1, FAABTP, MAPK11, ZNF33B, GNAI1, TNXB, TULP1, PRLR, BAIAP2, ZNF764, KLK15, DNAJC4, NFATC2IP, B3GALT1, PHF20L1, RFC3,
EVI5, TNNT2, ZNF692, LUZP4, DENND2A, RPL7A, ZHX3, GEMIN7, ESRRB, RPS28, FGF6, UBC, HIGD1B, PIN4, FSTL4, SUGP2, TKFC, NFKB2, DTNA, LCMT2, TAF12, C13ORF41, CEP131, WNT10B, ENOSF1,
AXIN1, ACAN, MAPKAPK5-AS1, SOCS1, VPS13A, FBXL18, SLC16A3, CACNG1, IL23A, MTOR, SARDH, ZNF419, RNF126P1, CCDC71, ANKMY1, RAB6A, GPR162, GFER, ZNF304, DLGAP1, PLCH2, PRX, ZNF669, ZNF133, HNF4A,
DDR1-DT, PNRC1, CAB39L, MAP2K7, MYL10, MAP7, INSRR, ACSBG1, ANKZF1, IBA57, SPATA6L, TSEN34, CACNA1G, LOC441204, GPN2, FGF22, PCDHA5, MKRN7P, ZNF813, TTLL3, PPP2R2B, MAP2K5, MUTYH, SLC38A1, DNAAF1,
TACR1, POLD4, RPL19, GMEB1, RELA, INSIG1, WSCD2, DHDDS, KLKB1, WASF2, ARPIN, IQCC, PIGV, TAOK2, UCP3, PAK6, CCDC40, TBX6, PDCD6, PDGFB, ICAM5, MSH3, CCDC134, NFRKB, SAMD14,
EPO, CDH8, LIN37, DPF3, LOC100507619, DCLRE1B, HLA-F, C1orf50, KRTAP2-4, PVT1, R3HDM1, MAK, DCAKD, PLEKHG3, LOC100287590, ZNF550, WDR73, CROCC, PTPRS, PPP2R5D, SIGLEC8, HIF3A, EPCIP, OCEL1, SCAND2P,
ZNF226, NBR2, HNF1A, PRDM1, AGAP2, KLF17P1, SNAPC3, PPP3CA, PDIA2, IZUMO4, ZFTRAF1, OR7C1, TTC21B, NOP14-AS1, GAB1, UBXN1, ADRA1D, FOXD2, LRRC36, CACNB1, RND3, ICE1, MIEF1, CACNA1I, N4BP3,
B9D1, PPP4R4, CLDN18, TNR, IQCK, MYF5, P2RX2, RAB3A, TAGLN, HOOK1, OR2H2, CCDC57, POU3F4, PPARA, ADGRD2, CACNA1S, C5AR2, SMIM7, NFKBIE, ZNF224, SHARPIN, KREMEN2, SERGEF, GART, PDE6A,
PDZD7, INHA, FLJ20712, SLCO1C1, PKD1, TONSL, MTCL2, CCDC30, MYH7B, VPS53, LOC100294145, LOC100134713, SPAG8, GRTP1, NDUFB7, ESRRA, POLR1C, TMEM238L, KLHL4, WFDC8, ISOC1, CYP4F8, USP29, METTL5, PARD6A,
FOXP3, ATXN2L, MGAT3, MED18, TSGA10, CEP192, FOXG1, COXFA4, BET1L, LOC100130331, GPR137, ZNF79, PIDD1, NR5A1, HMGCL, GPR88, LINC02249, ZBTB14, ADGRE3, LOC100131532, RORC, ZFPL1, ATP2B3, HGC6.3, RNLS

Down-regulated or lower (300):
COL19A1, SPICE1, AK1, CHAT, KLF8, SHMT1, NUDCD3, ANGEL2, TNFSF11, CRHR2, NLK, ZNF41, RDH16, PKD2L2, IGHG1, PYGO1, KCNH1, HTR1A, DUS2, NCS1, LENEP, ADCY10, BLVRA, ERBB3, KRT33B,
FAM204A, JPT2, KRT36, NOX3, NKIRAS2, LRP2BP, LCOR, BACH1, PIK3C3, VENTXP1, ZNF492, UTY, SFT2D2, JAK3, PTTG2, SLC6A2, TSSK1B, ZAP70, NRF1, HOXC11, DCAF17, GPATCH4, CFLAR, SNTB2, LDLR,
CFAP70, DIO3, SLC61A1, RASSF8, HLA-DRB4, CDX4, TRAIP, CHRNA3, CTNNA3, KMT2D, PAPOLB, RASAL2, NPVF, IFNA21, SLC38A12, RBMXL2, SLC66A1, ERP44, PPIAL4A, ANP32CP, SNTG2, KRT37, C11orf71, ASCL2, SOX3,
POU6F1, FAM163A, MPL, CEP72, VEZF1, HCRTR1, EXOG, RPL30, ELL, PPIA, HSPA12A, CUL3, CCR4, LOC100131298, CSRP1, RRP1B, FOXA2, INTS7, LAX1, GABRA6, SLC35B1, LINC01565, HNRNPA1, CAPN11, OR10H2,
C22orf46P, NOCT, C11orf21, PARPBP, IKZF3, QRICH1, CCDC144A, MED13, VCPIP1, ZNF484, UMPS, ATF7IP, ABCC9, CHRD, ZNF695, ULK4, MAT2A, IL21, MBD3, CNTLN, SLC25A30, NABP1, IL19, FOXE3, ULBP1,
HDHD3, ZNF358, ALOX12B, SNRNP200, SERPINB13, HCFC1, SLC6A20, KRT38, IL4, GPR135, PSORS1C1, DNAJC11, MIA2, CERNA1, FRMD8, NUDT7, NPRL3, ZNF778, ZDHHC6, FASTKD4, PPP4R2, FKRP, SLC39A2, CDC25A, CES1,
ST8SIA2, SPRR2C, CACTIN, PSEN2, KRT84, MVB12B, PDE12, IRS4, CDY1, ATP13A1, ZNF674, DOP1A, TIMELESS, COLEC11, RAD54L2, ACVR1B, BTN1A1, SAP30BP, TLX2, CHRNB3, BPESC1, TOM1, BLTP3B, SMG6, OR7A17,
BAP1, VPS54, MTMR8, DSTYK, ARHGEF12, HUS1, KCTD9, LRP12, RBM26, CLCA3P, HTR1D, GAN, TTTY2, SUV39H2, ADRA1A, MTMR7, HRH3, PPP2R3B, MGAT5, PPARD, PIERCE1, IL17A, PCYT1A, JUN, PFN1,
MIIP, KLK13, ARHGAP11A, CD28, TMEM185B, SIRT4, OBP2A, COLEC10, TLR6, SLC7A8, SLC19A1, NPHP1, HNRNPA3P1, H3-3B, FAM13C, NSUN7, USP39, IFNA8, CDH18, PUF60, MRPS18C, BCAN, TLL2, CALML4, NIN,
ARHGAP1, GALR3, MAP6D1, FAM76A, CLASP2, MTMR10, LOC100127886, RBMY2FP, HTR7P1, PLA2R1, ZDHHC8BP, NCOA2, RCOR3, RXFP3, MUSK, LETM1, PRRX2, ZBTB7C, CCN1, NR6A1, SLC66A3, LRRN2, CNTN5, BTRC, NOL10,
TRPC7, GP6, FOXJ2, TSC22D2, IGH, SMARCD1, EVC, EPB41, TRMT61B, SYNGR4, CASR, NPAP1, ATP9A, ADGRV1, OPRL1, IFNA6, VPS41, IDI2-AS1, KLF6, MMP20, DRD3, AMELX, TBL1Y, MGC13053, ARPP19,
DBR1, MVK, OPRM1, SLC67A2, GTF2E2, MORC1, FOXM1, SENP5, KCNH4, DDX24, KDM4D, AKIRIN2-AS1, CHMP1A, RAD51, FOXN1, FCN2, HIVEP3, OR2J3, COX17, PRRG3, ITSN1, STAMBPL1, RARS2, RUNX2, TMPRSS11E
